CPC008 HEPG2 6H-BRD-K42021584-10.0
Homo sapiens, Enrichr library LINCS L1000 Chem Pert

Set type: genes differentially expressed after treatment with a drug or compound
Resource: https://clue.io/

Up-regulated or higher (91):
PRCP RAC2 HTR5A CLCN3 C11orf71 DNTTIP2 DHX38 CACNG4 XPO7 ALMS1 MAPRE3 KIF5C LAP3 ACTL7B HOMER2 APMAP GRM5 DPM2 TAF1A TSKU AAK1 PSORS1C2 RAB11FIP2 CARMIL1 SH3BP5
NUSAP1 PRAMEF11 HNRNPAB KCNJ16 EN1 KBTBD11 AKR1B1 TBC1D1 ITCH HLA-DRA NPAS2 CEP72 CHD8 PPP1CA HIGD2A IFNGR1 SLC5A6 COPZ2 EHMT1 TAF6 PGAM1 PGGT1B EIF4B DNAJC22 CDC14B
COLQ CAPN10 CA14 ATG4A MRPL15 HUNK NALF2 REEP5 CCDC59 SIGLEC8 AFF1 CCDC30 NEUROD6 ALDH3A1 ITGA8 UTP14A HUS1 KERA COIL HIGD1B PPIA GABRB3 ALG8 NABP1 BMP8A
NRG2 ATP2B3 GPR22 ZNF148 BCLAF1 IGKC SIRT3 SMNDC1 ITGA7 HNRNPH2 CACNG5 SPICE1 HAVCR1 DKK3 ATP2B1 JPT2

Down-regulated or lower (72):
- HFE (homeostatic iron regulator)
- DDR1 (discoidin domain receptor tyrosine kinase 1)
- ZNF586 (zinc finger protein 586)
- MELK (maternal embryonic leucine zipper kinase)
- DCLK1 (doublecortin like kinase 1)
- HEBP2 (heme binding protein 2)
- CEP164 (centrosomal protein 164)
- CDK6 (cyclin dependent kinase 6)
- CD47 (CD47 molecule)
- ATP6V1D (ATPase H+ transporting V1 subunit D)
- CIAO3 (cytosolic iron-sulfur assembly component 3)
- COL8A1 (collagen type VIII alpha 1 chain)
- AAMDC (adipogenesis associated Mth938 domain containing)
- CENPC (centromere protein C)
- IGHM (immunoglobulin heavy constant mu)
- CASP3 (caspase 3)
- APRT (adenine phosphoribosyltransferase)
- ALDH6A1 (aldehyde dehydrogenase 6 family member A1)
- VCP (valosin containing protein)
- C3 (complement C3)
- GNAS (GNAS complex locus)
- LINC00588 (long independently transcribed non-coding RNA 588)
- AURKA (aurora kinase A)
- AKAP8 (A-kinase anchoring protein 8)
- DR1 (down-regulator of transcription 1)
- ANK2 (ankyrin 2)
- PPP1R17 (protein phosphatase 1 regulatory subunit 17)
- HCK (HCK proto-oncogene, Src family tyrosine kinase)
- CALM1 (calmodulin 1)
- CCDC28B (coiled-coil domain containing 28B)
- CASP10 (caspase 10)
- KDSR (3-ketodihydrosphingosine reductase)
- CPM (carboxypeptidase M)
- CD320 (CD320 molecule)
- CPEB3 (cytoplasmic polyadenylation element binding protein 3)
- CDC42EP1 (CDC42 effector protein 1)
- ACKR2 (atypical chemokine receptor 2)
- GATA3 (GATA binding protein 3)
- RNPS1 (RNA binding protein with serine rich domain 1)
- CCND3 (cyclin D3)
- DLGAP1 (DLG associated protein 1)
- GNPDA1 (glucosamine-6-phosphate deaminase 1)
- ADGRB3 (adhesion G protein-coupled receptor B3)
- ARAP3 (ArfGAP with RhoGAP domain, ankyrin repeat and PH domain 3)
- EED (embryonic ectoderm development)
- EGFR (epidermal growth factor receptor)
- FOXO4 (forkhead box O4)
- TMEM267 (transmembrane protein 267)
- HSPH1 (heat shock protein family H (Hsp110) member 1)
- CDC45 (cell division cycle 45)
- PVRIG (PVR related immunoglobulin domain containing)
- RALA (RAS like proto-oncogene A)
- RETREG2 (reticulophagy regulator family member 2)
- CPS1 (carbamoyl-phosphate synthase 1)
- IGL (immunoglobulin lambda locus)
- CREBBP (CREB binding lysine acetyltransferase)
- CALD1 (caldesmon 1)
- PLPBP (pyridoxal phosphate binding protein)
- CNOT8 (CCR4-NOT transcription complex subunit 8)
- DHRS2 (dehydrogenase/reductase 2)
- PRDM14 (PR/SET domain 14)
- PPP1R14B (protein phosphatase 1 regulatory inhibitor subunit 14B)
- DCAF16 (DDB1 and CUL4 associated factor 16)
- ADD3 (adducin 3)
- FGF21 (fibroblast growth factor 21)
- NRAS (NRAS proto-oncogene, GTPase)
- TEFM (transcription elongation factor, mitochondrial)
- EML3 (EMAP like 3)
- CFP (complement factor properdin)
- CFLAR (CASP8 and FADD like apoptosis regulator)
- GNAT1 (G protein subunit alpha transducin 1)
- DOCK6 (dedicator of cytokinesis 6)
